SNRNP200
Homo sapiens, CM4AI KOLF21J CRISPRi Gene Perturbation Atlas, Harmonizome

Up-regulated genes (241):
A2M, ABCG5, ABHD1, ACKR3, ACP4, ACP7, ACTB, ACTR1A, ADAMTS9, ADGRD1, AIFM2, AKR1D1, ALX3, ANKFN1, ARHGEF35, ATP10D, ATP5MG, ATXN7L2, BCO1, C11orf16, C17orf100, CABLES2, CARD18, CCR9, CD226,
CD96, CDKL4, CFAP107, CFAP141, CFHR3, CHRNB3, CLDN18, CLDN23, CLEC20A, CLEC6A, CMTM2, COL15A1, CRTAP, CSAG3, CTXND1, CYP2E1, DCAF12L1, DEPTOR, DES, DHRS1, DKK1, DNAJC22, DPRX, DTHD1, DUSP15,
DUSP2, EIF4E1B, ENDOU, ERICH5, ERN2, ESPNL, EXOC3L2, EXOSC7, FABP12, FABP9, FANCD2, FER1L6, FGF4, FRAT2, FRK, FSHB, FSTL3, FXYD2, GAGE10, GAL3ST2, GNAT3, GOLGA6C, GPAT2, GPI, GRAPL,
GRIA2, GRIN3A, GYPB, H2BC8, H3-7, HCLS1, HCN4, HLA-DOB, HNRNPD, ICAM2, IDO2, IL18RAP, IL21R, IL4I1, INCA1, INSM1, IP6K1, IZUMO4, JAKMIP1, KCNA1, KCNK13, KCNK7, KDM6B, KLRF1, LCN10,
LCN12, LGALS9, LIME1, LPA, LRRC27, LRRIQ1, LTBP2, LY6G5C, LY6L, LYG1, LYZ, MAB21L4, MAJIN, MAP3K19, MAPK8IP2, MARCHF10, MATCAP2, MBLAC1, MDGA1, MID2, MILR1, MOV10L1, MS4A12, MTX3, MYO16,
NCR1, NIM1K, NINJ2, NKD2, NME8, NPIPB7, NQO1, NUTM2D, OAZ3, OPLAH, OR1B1, OR2T8, OR5AU1, OR9A4, OXT, P2RY11, PABIR3, PATL2, PCDH18, PCDHB12, PDHB, PKD2L1, PLAAT2, PLEKHN1, PMP22,
PNLIPRP1, PNRC2, POU4F3, PRM2, PROM2, PSORS1C2, PTPN4, RAB24, RAB27B, RABGGTB, RAC2, RAD21L1, RMP24, RPS15, RPS16, RRH, RTBDN, RUMY2, RUNX3, RXFP1, S100B, SAMD5, SARS1, SCN7A, SGK2,
SH2D4B, SH3PXD2A, SHE, SHOX, SKA1, SLC10A6, SLC13A5, SLC38A8, SLC44A4, SLC6A20, SLCO1B1, SNPH, SNRPD2, SNTN, SNU13, SOX7, SPACA9, SPAG6, SPATA31H1, SPI1, SPINK9, SPMIP3, SPOCK2, ST6GALNAC2, STKLD1,
SVEP1, SYPL2, SYT15B, TAS2R31, TATDN1, TBX20, TCEA3, TCEAL9, TCF21, TDRD10, TGFBI, TLR3, TM7SF3, TMEM213, TMEM238L, TMEM254, TMIGD2, TMSB15C, TNFSF12, TRAF2, TRIM47, TRMT9B, TSGA10IP, UGCG, UGT2B4,
UPK1B, UQCR10, VMAC, VSIR, VTCN1, WSCD2, ZBTB42, ZFP3, ZFPM1, ZGLP1, ZNF222, ZNF442, ZNF57, ZNF703, ZNF768, ZPLD1
